CRCGN016_MCF10A.TP53.M_24H:I12
Homo sapiens, Harmonizome dataset Carcinogenome Chemical Perturbation Carcinogenicity Signatures

p-chloroaniline 11.14 um perturbation at 24 h in MCF10A.TP53.M (Carcinogenome)

Set type: small molecule perturbation
Association: gene-small molecule perturbation associations by differential expression of gene following small molecule perturbation
Measurement: gene expression by L1000 assay

Increased expression (278):
TBP, DYRK3, DCUN1D4, CCNF, TIMM22, CEP43, ACAA1, MPC1, PSMB1, ATMIN, MCM9, HSPA4L, DUSP11, ZNF8, METTL4, POLR2B, ENOX1, MED23, ZNF26, PPT2, MTHFD2L, PDCD2, NCBP3, YTHDC1, CORO7-PAM16,
CDC23, WRN, ELOVL2, ZNF211, IDH2, FAF1, MORC3, SCML2, MCOLN3, TBC1D12, PHKA1, ZMYM1, NFIL3, HHAT, JADE3, REV3L, ZNF518A, ZNF384, SLC25A13, CDC73, TXNRD3, TRAPPC11, SCML1, CENPC, AGO2,
RNF38, CENPE, GNE, SH3BP1, PMPCA, DPH2, BNIP2, OTUD3, NEIL3, PPM1D, GATB, PEX7, RANBP6, ZKSCAN2, MCC, DNAJC13, TMEM165, ACAD8, NSD2, CDK8, CCT7, AUH, BTAF1, ARID4A, ATP6V1A,
TMUB2, RXYLT1, ATG7, DYNLT1, HBS1L, CDC37L1, CCDC68, PLGRKT, TCP1, SLC22A4, PCDHGA5, PILRB, FBXW7, DNA2, ATG4A, OGFRL1, TMEM168, MVD, ADGRA3, CEP76, SAP25, MDN1, NDUFB6, PHF10, PSPC1,
DCAF17, ASB6, TROAP, MTHFSD, ATG2B, SPTBN4, CIC, TMEM242, STX17, TRAF6, MUL1, MARCHF5, TEX261, ZNF761, ST20-MTHFS, LOC122539214, SMYD5, DOCK1, ZNF239, NCAPD3, RELN, AGAP4, PDGFC, MORC4, SAYSD1,
CLUH, TAF5, SETD3, GPATCH2, SETD1A, CEP85, BAZ2B, RCL1, HOXA7, IKBKG, DHX8, DCTN3, MELK, PEX3, ALKBH1, SNAPC2, HERC1, CDC42EP4, TMEM131L, CAPN7, MICA, GDAP2, TMEM33, ARMC6, TESK2,
CLK4, USPL1, POLR2D, MYOG, SIGLEC15, MEGF9, MAP3K14, CRYGD, LDHA, NAA16, DYNC1LI1, DZIP3, CENPA, COX15, SPAG6, GLI3, EXOC1, SDAD1, PTCD3, TBXT, GNG5, RLN1, DRC4, HOXA10, NAV3,
NOC2L, CCDC91, CCDC28A, GCA, CCNE1, WDR37, TMEM147, ANKRD12, DMXL1, XRCC1, PIERCE1, BLTP1, KDM5D, TBC1D8, EHBP1L1, GPBP1L1, PPIP5K1, H2AC25, CHUK, NRDC, ELOA, FXYD2, NHLH1, DUSP2, FOXI1,
SNRPG, ABHD10, RPAP2, FZD6, KAT8, AKAP8L, FBXL2, CDC7, MECR, AUNIP, LAMC1, FAM111A, RSRP1, RBM14-RBM4, UQCRQ, SLC17A1, SAR1B, SNIP1, FABP2, TOMM6, ZNF574, MAP4K3, DDX46, MRM3, SLC16A7,
URM1, SCARA3, LRBA, PANK4, ZDHHC14, TSTD2, MKI67, NSUN3, APH1B, FJX1, TMEM38B, OTOR, YIPF4, SBNO1, UFL1, CDK20, PSORS1C2, IFT46, UBXN8, MGMT, ARMCX5, CFP, MICB, TPGS1, ODAM,
SFMBT1, ELF2, ZSCAN5A, REXO5, EIF4E, SERPINA7, RBM28, CASP8AP2, MED27, TET3, ELAVL2, WNT10B, BCAR3, CCDC93, SERPINF2, KIAA0586, ATP6V0A4, ASRGL1, HDAC3, MED21, WDFY3, ALX1, ACYP1, FIG4, RPS4Y1,
ATP7B, ABI2, LIPC

Decreased expression (203):
MT1X, CCNB1, UBE3C, RBM34, PIH1D1, GGPS1, TOMM20, MTERF3, SPOCK2, LEFTY1, TBCE, TASL, CRIPTO3, FCGR1A, NRN1, RNF113A, LEFTY2, ZFP36, FN3KRP, EIF3H, GID8, CACNA2D2, SLN, C1QBP, CEBPB,
SLC52A1, TUBA4A, SLC7A5, GFPT2, ABR, DGKG, PHF20L1, SYNDIG1, PTK6, PDXDC1, PTGIR, BRINP3, L1TD1, GATAD2A, UBE2V2, NDN, RHBDF2, NSG1, DMBT1, NCF1, APLNR, IFIT2, SAMD9, YY1AP1, ZIC3,
PELO, ODAD2, RRAS2, CD81, PRELP, TUT1, LAX1, INPPL1, MAPKAPK3, STK25, SV2A, ADSS2, IGFBP4, MTR, MNX1, ANOS1, SCNN1B, FHL5, MXRA5, RIOK2, VIL1, LY96, MYO15A, GUCY2C, PFN1,
RND2, UPP1, CHRNG, ARC, PDIA3, PSPN, CEACAM5, ZNHIT1, NECAB2, PDLIM2, GATA6, DKK3, VPS9D1, RGS2, TMEM87A, PAX1, E2F5, OASL, GRIA2, ARPC3, PTPRZ1, ARHGAP17, DKK2, CALCB, B3GAT1,
CDIPT, LYPLA1-TCEA1, CNIH4, NMRK2, SPARC, FAAP24, SLC28A2, FMOD, HAMP, LSM14B, PPBP, ZNF195, INTS8, PRR13, CCL24, MMP24-AS1-EDEM2, MT1M, AOAH, IFI16, GTF2F1, MUS81, DDR2, ENAH, SNAI2, PF4,
RTCA, COL5A2, DERL1, TSG101, IRF9, OAS1, APEX2, SREK1IP1, TAX1BP3, NPY1R, MAP1LC3C, LRRC61, SLC68A1, CLEC2D, ESF1, VCAN, GALNT10, NADSYN1, NRIP2, MRTFA, THY1, ID4, SCG2, UQCR10, TRAF5,
SLC7A7, GBP2, LILRA3, TAGLN3, MSI1, RAB8A, MFGE8, GIPC2, MFAP4, SERINC5, LARS1, SMN2, GSTK1, NMUR1, SALL1, TMEM47, PALLD, PIM2, ECSIT, COPB1, ACP5, TNFRSF1B, REG1A, RPL36AL, MT1H,
XAF1, RBX1, DNAJC7, MILR1, HOXD11, AK6, EYA1, SAMD14, DROSHA, NDUFV2, BSCL2, SOX3, AMZ2, BIRC7, EEIG1, DNM3, LRRC2, EXD3, DGKB, JOSD1, HAUS2, HLA-C, NFIX, TNFRSF8, SLC9A2,
MPC2, GNPAT, COPS7B
